Organism: Mus musculus
Source: Enrichr library RummaGEO DrugPerturbations 2025
Set type: genes differentially expressed after treatment with a drug or compound
Resource: https://rummageo.com/

Up-regulated or higher (246):
Abcb9, Abcc3, Ackr2, Ackr4, Acot11, Acp7, Actg2, Adam28, Adamdec1, Adarb1, Adcy8, Adgb, Adra1b, Agbl4, Agrn, Ambp, Amn1, Anapc2, Angel1, Antxrl, Apobr, Arap2, Arhgap36, Arrdc4, Ass1,
Atp10b, Atp6v0d2, Atp8b1, Atp9a, B3galt5, Bbln, Bche, Bcl2l2, Bcl7a, Bex4, Bhlha15, Bik, Braf, Brinp2, Cacna1h, Capsl, Casp6, Catsperg2, Ccdc177, Ccdc190, Cd55, Cda, Cdyl2, Celf5, Cfb,
Cfi, Chd5, Chn1, Chrnb4, Chst9, Chsy3, Cldn5, Cndp1, Cndp2, Cntn2, Col9a2, Corin, Cox7b2, Crlf1, Cxxc5, Cyp46a1, Dhcr24, Dhrs3, Dnal1, Doc2b, Ecm1, Egflam, Egfr, Lbp, Elmo1,
Eml6, Erich3, Erln, Etfbkmt, Fbrsl1, Fgf13, Foxc2, Foxf1, Fut9, Fzd8, Galnt6, Gdpd5, Gkn2, Glp1r, Gnai1, Gnao1, Gng7, Gpbar1, Gpc2, Gpr25, Gpr55, Gpx5, Gria4, Grid1, Grip2,
Gtsf1l, Hnrnph1, Hrh1, Hsd17b2, Il17rd, Irak3, Ivns1abp, Iyd, Kansl1l, Kcnc2, Kcnh5, Kcnt2, Kctd1, Kdm2b, Kdm7a, Lad1, Lama1, Lhx4, Lif, LOC728743, Loxl3, Lrig3, Lrrc36, Lrrc75b, Lrrc8b,
Lrriq1, Ltbp3, Magel2, Mamld1, Mapk15, Mfge8, Micall2, Mkrn3, Mroh7, Mrs2, Msi1, Mturn, Muc6, Myt1l, Nhs, Nkx6-1, Nox4, Nrxn1, Nucb2, Odaph, Olfm4, Or51i2, Otp, Otud7a, P2ry13,
P2ry2, Pcdha2, Pcdhb1, Pcdhgb4, Pdzd7, Pgm2l1, Pgm5, Phf20l1, Pirt, Pla2r1, Plekhb1, Ppfibp2, Ppp1r12b, Prdm5, Psd2, Ptgr1, Ptpru, Tns1, Qrsl1, Rab11fip4, Rab38, Rab3c, Rapgef5, Rassf10, Rbp3,
Reln, Rem2, Resf1, Rit2, Rnf112, Rnf183, Robo3, Sall1, Scn8a, Sema6d, Septin5, Serinc2, Serinc5, Sfxn2, Shisal1, Slc12a9, Slc17a7, Slc18a3, Slc18b1, Slc1a1, Slc20a1, Slc25a48, Slc28a3, Slc38a3, Slc39a11,
Slc45a3, Spata6, Spef2, Spink4, Spns2, Spock3, Sprn, Sptbn2, Sst, Sstr1, Stard5, Stk11ip, Stum, Svip, Syce1, Syngap1, Syt4, Tc2n, Tctn1, Tex53, Tg, Thbs1, Thsd1, Tlr4, Tmem151b,
Tmem213, Tmem45a, Tmem59l, Tmprss5, Tnfsf8, Tnik, Tnip3, Tox2, Tox3, Trib2, Ugt8a, Ush1g, Vopp1, Vpreb3, Vsig2, Wnt4, Wwp1, Zbtb10, Zdhhc1, Zfp704, Zhx3

Down-regulated or lower (468):
Dnaaf9, Snx5, Zbtb12, Tspan7, Rps28, Rab12, Rab26, Rragb, Rplp1, Usp28, Ttc21b, Prkca, Ank3, Prf1, Ly75, Rffl, Rpl35a, ZNF248, Eomes, Krt7, Sox12, Paip2b, Ppp1r11, Diras2, Rps18,
Cmas, Zfp37, Utp11, Prom1, Pyroxd1, Mpg, Ttc27, Phf6, Srbd1, Crhbp, Ube2i, Rp9, Ltbp1, Cops7a, ZNF25, Alg11, Ubxn7, Nxnl2, Ccdc3, Plcb1, Eci1, Naa10, Scpep1, Twist2, Stk32b,
Stoml2, Hprt1, Mov10, Cox7a2l, Neo1, Rpl35, Krt19, Senp6, Eif3g, Nqo1, Akap11, Rpl26, Gramd2a, Nono, Ltbr, Mt3, Fmr1, Rtn4rl1, Rap1gap2, Zfp462, Ddx11, Arhgef10l, Foxm1, Ybx3, Kif23,
Pde11a, Ttc39b, Rrp36, Plekhh2, Tmem164, Mlf2, Ncapd2, Myl12b, Mpnd, Nsrp1, Tmem38a, Wdr70, Bms1, Psmg1, Tcp1, Gnrhr, Sh3gl1, Strap, Macrod2, Laptm4b, Nsun7, Ints13, Swi5, Gcat, Gnl1,
Cwc15, Usp26, Large1, Chst13, Magohb, Igbp1, Map3k4, Ppan, Gmnn, Abcf3, Dvl2, Sstr2, Stc2, Babam1, Steep1, Niban1, Cfap100, Lonrf3, Cdc42se2, Rnf144b, Rps10, Pik3c3, Vgll2, Adipor2, Prkra,
Nptx1, Hsd17b10, Nit2, Sema3c, Ddx10, Haus7, Rpl36, Sppl2a, Stbd1, Psma7, Eif3h, Tmigd1, Vwa2, Pax6, Memo1, Fgd4, Tubb4a, Washc1, Mansc1, Naa20, Lbr, Pfdn6, Foxl2, Cyp19a1, Card10,
Timm8b, Nicn1, Cacna1a, Gapdh, Oprd1, Cul4b, Rpl11, Lrch1, Keap1, Cdc25b, Sod1, Iqcb1, Stag2, Insm1, Urm1, H2aj, ZNF791, Recql, Clpp, Ttc1, Idh3g, Nop2, Cbr3, Yipf4, Pter,
Rps20, Ferry3, Lrrc1, Etfrf1, Bcl9l, Eml4, Misp3, Gadd45gip1, Stk38l, Arfip1, Pcsk9, C2cd5, Septin6, Wbp11, Palm3, Trerf1, Pdcd1, Rpl10, Kif6, Cd47, Akt3, Strn, Mpp1, Lrrc17, Pgap3,
Ehbp1, Pax2, Ifng, Edn2, Cebpz, Cdsn, Eps8, Rdm1, Eef1a1, Cldn2, Atp5f1c, Tgfbrap1, Ddc, Amigo2, Nedd4, Zrsr2, Gfer, Spock2, Tmem220, Steap1, Mrps18a, Clpx, Ramp3, Eprs1, Adss2,
Kirrel3, Cdkn1b, Tulp3, Sqor, Polr2c, Ing4, Plcxd3, Pacrg, Cdkl5, Abhd17b, Golt1b, Jpt2, Timm17b, Tspan13, Calml4, Nrip2, Coil, Twist1, Cracr2a, Msh2, Golim4, Ctnnb1, Klhl42, Gpr33, Mrps6,
Emg1, Snx21, Usp3, Mrps35, Fgfr1op2, Tnfrsf1a, Fkbp4, Flywch1, Ppid, Sf3a3, Nudt6, Atn1, Usp5, Nup37, Zwint, Fundc2, Rab5a, Wdr43, Cdx2, Tsr3, Pqbp1, Dkc1, Slc35b2, Eif1ax, Igf2bp1,
Plcl2, Neto2, Pin1, Ociad1, Mrpl39, Rab3ip, Cdc5l, Otop1, Fam234a, Emc6, Dok4, Rps8, Dap3, Rfx2, Cxadr, Gabarapl1, Ctnnal1, Pipox, St13, Ccdc91, Nanp, Afdn, Nthl1, Ergic2, Psmb7,
Mbnl3, Fbxo4, ZNF384, Pclo, Mvb12a, Rsl1d1, Crybb1, Slc44a1, Cd9, Slc25a17, Psip1, Pck2, Plekha5, Cdca7l, Smim10l1, Aifm1, Psmd14, Fbxo44, Slc35a3, Tfdp2, Amer1, Slc25a23, Qars1, C1rl, Haus2,
Irag2, Ptms, Rpl22, Caprin2, Eya1, Arhgap18, Fbxo2, Mpst, Ube2g1, Camkv, Wdr72, Rpl4, Tapbpl, Prps2, Etv6, Spsb2, Ttc36, Glud1, Rpl23a, Mrpl51, Nek7, Ccdc167, Cdca7, Glt1d1, Dock11,
Klhl22, Gpr19, Csgalnact2, Tulp4, Fmr1nb, Impdh2, Tsen54, Ppfibp1, Nr3c2, Anxa13, Hnrnpf, Smarca1, Fzr1, Arl6ip6, Mrps22, Lrp6, Ensa, Axin1, Cdca3, Emp1, Ankrd66, Syt11, Dera, Spata20, Cdk5rap1,
Ndufa9, Pdcd2, Arcn1, Mtmr2, Ubqln2, Kifc3, Med21, Pofut1, Tbc1d8b, Taf8, Ilf3, Rplp0, Phpt1, S100a11, Ipo8, Morc3, Prkce, Smtnl2, Aebp2, Slc5a5, Esf1, Rack1, Nadk2, Crym, Dlx2,
Ift140, Neurl1b, Msh6, Acadm, Rpl24, Ncald, Rps25, Ptgds, Tspan11, Pde9a, Zfp36l2, Pex5, Itfg2, Spry1, Cers4, Phb2, Prkci, Thsd4, Fdx2, Golph3l, Rpl7a, Nelfe, Ddx47, Zfp618, Xiap,
Elovl5, Rhno1, Usp49, Dnajc24, Nmnat3, Tm7sf3, Surf1, Elovl6, Wdr46, Psmb1, Tbx15, Hacd1, Hscb, Imp3, Igf2bp3, Pxmp4, Rad51ap1, Nicol1, Gulp1, Rpl21, Mea1, Tppp, Inca1, Rpl19, Herpud1, Xylb,
Dmrta2, Ovch2, Vbp1, Rrp9, Etfa, Rabepk, Plp2, Med19, Hpse, Kcnd1, Prpf40a, Ranbp3, Snrpc, Ppig, Chmp2b, Rbm17, Psme1

Gene set: GSE101336 1 V 2 DECITABINE MOUSE
Study: GSE101336
